Glutamatergic Neuron Gene Module M14 From Cerebral Cortex PMID18849986
Homo sapiens, Enrichr library HDSigDB Human 2021

Study: PMID:18849986
Set type: gene signatures collected for Huntington's disease research
Resource: https://www.hdinhd.org/

Genes (99):
AAGAB ABR ADD1 ALMS1 ANXA11 AP1S1 AP2A2 ARHGDIA ARHGDIG ARHGEF4 ARPC4 ATP6V0A1 ATP7A ATXN10 BRSK2 CACNB4 CAPZB CLPTM1 CNTNAP2 COTL1 CROT CSNK1D CSPG5 DAPK3 DPYSL4
ESS2 EXOC7 EXOG EXTL3 FSCN1 FUCA1 GLYR1 GRIK5 GRK2 GTF2F1 IGFBP2 INPP4A JPH3 KCNAB2 KCNIP2 KIF3C LY6H MAPK8IP2 MAPK8IP3 MAPRE3 MAPT MARK2 MFN2 NCDN NEURL1
NUCB1 OTUB1 P4HB PCDHGA10 PCDHGA11 PCDHGA12 PCDHGA3 PCDHGA5 PCDHGA6 PCDHGC3 PHIP PKD1 PLEC PMS1 PNMA2 POLR2E PPP5C PRRC2C PSAP PTK2B PTP4A3 PTPRF PTPRN2 RANGAP1 SAFB2
SCN2B SGSM3 SH3GLB2 SLC17A7 SNX27 SPOCK2 STMN3 TAF1D THY1 TM9SF4 TMEM259 TOLLIP TPR TSSK2 TYRO3 UBAP2L UBE2I UBE3B WDR1 YKT6 YPEL1 ZER1 ZFC3H1 ZFYVE26
